Organism: Homo sapiens
Source: Harmonizome dataset Tahoe Therapeutics Tahoe 100M Perturbation Atlas
Set type: drug perturbation
Association: gene-drug perturbation associations by differential expression of gene following drug perturbation
Measurement: gene expression by RNA-seq

Increased expression (100):
- PDE4D (phosphodiesterase 4D)
- SEMA3A (semaphorin 3A)
- HSP90AB1 (heat shock protein 90 alpha family class B member 1)
- YAP1 (Yes1 associated transcriptional regulator)
- SEMA3C (semaphorin 3C)
- ASPH (aspartate beta-hydroxylase)
- HMGA2 (high mobility group AT-hook 2)
- HSP90AA1 (heat shock protein 90 alpha family class A member 1)
- RAB7A (RAB7A, member RAS oncogene family)
- MMP12 (matrix metallopeptidase 12)
- SERPINB2 (serpin family B member 2)
- NLGN1 (neuroligin 1)
- TPM3 (tropomyosin 3)
- NHSL1 (NHS like 1)
- HIVEP2 (HIVEP zinc finger 2)
- SMURF2 (SMAD specific E3 ubiquitin protein ligase 2)
- PDGFC (platelet derived growth factor C)
- POTEF (POTE ankyrin domain family member F)
- DCBLD2 (discoidin, CUB and LCCL domain containing 2)
- JMJD1C (jumonji domain containing 1C)
- UAP1 (UDP-N-acetylglucosamine pyrophosphorylase 1)
- RTN4 (reticulon 4)
- EGR1 (early growth response 1)
- ITGB1 (integrin subunit beta 1)
- PHLDA1 (pleckstrin homology like domain family A member 1)
- EHBP1 (EH domain binding protein 1)
- ADIPOR2 (adiponectin receptor 2)
- EIF4G1 (eukaryotic translation initiation factor 4 gamma 1)
- BCHE (butyrylcholinesterase)
- IMMP2L (inner mitochondrial membrane peptidase subunit 2)
- RPL3 (ribosomal protein L3)
- IPO7 (importin 7)
- MTAP (methylthioadenosine phosphorylase)
- PCDH7 (protocadherin 7)
- RCOR1 (REST corepressor 1)
- SCD (stearoyl-CoA desaturase)
- RASAL2 (RAS protein activator like 2)
- INTS6 (integrator complex subunit 6)
- RRM2 (ribonucleotide reductase regulatory subunit M2)
- ANKRD17 (ankyrin repeat domain 17)
- CCN2 (cellular communication network factor 2)
- DST (dystonin)
- MARCHF4 (membrane associated ring-CH-type finger 4)
- PITPNC1 (phosphatidylinositol transfer protein cytoplasmic 1)
- NEBL (nebulette)
- LRRTM4 (leucine rich repeat transmembrane neuronal 4)
- KPNA4 (karyopherin subunit alpha 4)
- AGAP1 (ArfGAP with GTPase domain, ankyrin repeat and PH domain 1)
- HSPA8 (heat shock protein family A (Hsp70) member 8)
- TFPI (tissue factor pathway inhibitor)
- VMP1 (vacuole membrane protein 1)
- HUWE1 (HECT, UBA and WWE domain containing E3 ubiquitin protein ligase 1)
- LRPPRC (leucine rich pentatricopeptide repeat containing)
- ANKS1B (ankyrin repeat and sterile alpha motif domain containing 1B)
- HNRNPA1 (heterogeneous nuclear ribonucleoprotein A1)
- MAP1B (microtubule associated protein 1B)
- DPYD (dihydropyrimidine dehydrogenase)
- NAV3 (neuron navigator 3)
- EDARADD (EDAR associated via death domain)
- CMIP (c-Maf inducing protein)
- BRD2 (bromodomain containing 2)
- ENO1 (enolase 1)
- MSRB3 (methionine sulfoxide reductase B3)
- ANKUB1 (ankyrin repeat and ubiquitin domain containing 1)
- VCL (vinculin)
- SETX (senataxin)
- RIMS2 (regulating synaptic membrane exocytosis 2)
- DIAPH1 (diaphanous related formin 1)
- FAT1 (FAT atypical cadherin 1)
- EEF2 (eukaryotic translation elongation factor 2)
- CDH12 (cadherin 12)
- NABP1 (nucleic acid binding protein 1)
- EIF4G2 (eukaryotic translation initiation factor 4 gamma 2)
- TAS2R14 (taste 2 receptor member 14)
- CLTC (clathrin heavy chain)
- KCNQ5 (potassium voltage-gated channel subfamily Q member 5)
- UBR4 (ubiquitin protein ligase E3 component n-recognin 4)
- PHC3 (polyhomeotic homolog 3)
- SPATS2 (spermatogenesis associated serine rich 2)
- PSMD14 (proteasome 26S subunit, non-ATPase 14)
- PHF14 (PHD finger protein 14)
- ERBIN (erbb2 interacting protein)
- ZFAND3 (zinc finger AN1-type containing 3)
- SRGAP1 (SLIT-ROBO Rho GTPase activating protein 1)
- ASXL2 (ASXL transcriptional regulator 2)
- CCNL1 (cyclin L1)
- NPC1 (NPC intracellular cholesterol transporter 1)
- PRKCE (protein kinase C epsilon)
- P4HB (prolyl 4-hydroxylase subunit beta)
- ANKRD12 (ankyrin repeat domain 12)
- KCMF1 (potassium channel modulatory factor 1)
- FNDC3B (fibronectin type III domain containing 3B)
- ZNF804A (zinc finger protein 804A)
- RANBP17 (RAN binding protein 17)
- ATP2A2 (ATPase sarcoplasmic/endoplasmic reticulum Ca2+ transporting 2)
- UHMK1 (U2AF homology motif kinase 1)
- ERC1 (ELKS/RAB6-interacting/CAST family member 1)
- PKM (pyruvate kinase M1/2)
- RUNX1 (RUNX family transcription factor 1)
- BIRC3 (baculoviral IAP repeat containing 3)

Decreased expression (100):
VIM, GAPDH, TMSB10, FTL, PTMA, MYL12B, ALDH1A1, ARL6IP1, AREG, HSPA5, KDM3A, RPLP1, SLC2A3, H1-0, HSPB1, RPL8, CNRIP1, RPS24, TPT1, CXADR, AHNAK, NUCKS1, SF3B2, YBX3, CALM2,
TAF1D, TOP2A, EIF1, RPS19, CLDN1, GNAS, RPL35A, RPL34, HNRNPA2B1, RPL36, RPL38, RSL1D1, RPS27A, RPL19, RPS8, SYT1, EDN1, RPS6, ZBTB20, CUBN, NAP1L1, MDM2, RPL27A, SLC38A1, KPNB1,
RAD21, PABPC1, FUS, RPLP0, WDR45B, PJA2, RACK1, MYL12A, RAB1A, RPS3, S100A6, HMGB1, MLLT10, RPL12, KIF5B, GCG, CAVIN1, PDK4, RPL31, PCNP, LMAN1, NCOR1, RPS21, EPRS1, RPL28,
RBM39, RPL32, SEPTIN7, BRWD3, MARCHF6, CCNI, RPL23, NPR2, TRA2A, RPS16, RPLP2, PGK1, ROCK1, LMO7, OXR1, BIRC6, PPP2R2A, CCND1, RPS5, GFPT1, PEG10, KLF6, LARS1, NPEPPS, CRISPLD1

Set: CP21R7_A-427
CP21R7 perturbation in A-427 cell line (Tahoe Therapeutics)
